# BE-38-UW72_0.1uM

Organism: Homo sapiens
Source: Harmonizome dataset NIBR DRUG-seq U2OS MoA Box Gene Expression Profiles
Set type: drug perturbation
Association: gene-drug perturbation associations by differential expression of gene following drug perturbation
Measurement: gene expression by RNA-seq

Dose=0.1uM (Novartis)

Increased expression (139):
- RPS15 (ribosomal protein S15)
- RPL28 (ribosomal protein L28)
- LGALS1 (galectin 1)
- TIMP1 (TIMP metallopeptidase inhibitor 1)
- COX8A (cytochrome c oxidase subunit 8A)
- RPL18A (ribosomal protein L18a)
- LSM7 (LSM7 homolog, U6 small nuclear RNA and mRNA degradation associated)
- NDUFA11 (NADH:ubiquinone oxidoreductase subunit A11)
- KRT17 (keratin 17)
- RPS18 (ribosomal protein S18)
- BLVRB (biliverdin reductase B)
- NDUFB10 (NADH:ubiquinone oxidoreductase subunit B10)
- PHPT1 (phosphohistidine phosphatase 1)
- OAZ1 (ornithine decarboxylase antizyme 1)
- ROMO1 (reactive oxygen species modulator 1)
- UBC (ubiquitin C)
- RPLP2 (ribosomal protein lateral stalk subunit P2)
- RPL18 (ribosomal protein L18)
- PPDPF (pancreatic progenitor cell differentiation and proliferation factor)
- RABAC1 (Rab acceptor 1)
- SELENOW (selenoprotein W)
- RPS5 (ribosomal protein S5)
- RPSA (ribosomal protein SA)
- RPL37A (ribosomal protein L37a)
- FAU (FAU ubiquitin like and ribosomal protein S30 fusion)
- RPL31 (ribosomal protein L31)
- TBCB (tubulin folding cofactor B)
- TRAP1 (TNF receptor associated protein 1)
- POLR2L (RNA polymerase II, I and III subunit L)
- ECI1 (enoyl-CoA delta isomerase 1)
- NDUFA3 (NADH:ubiquinone oxidoreductase subunit A3)
- COX5B (cytochrome c oxidase subunit 5B)
- MLF2 (myeloid leukemia factor 2)
- HMGA1 (high mobility group AT-hook 1)
- NDUFA13 (NADH:ubiquinone oxidoreductase subunit A13)
- PRRX2 (paired related homeobox 2)
- PTRHD1 (peptidyl-tRNA hydrolase domain containing 1)
- PAFAH1B3 (platelet activating factor acetylhydrolase 1b catalytic subunit 3)
- RPS27 (ribosomal protein S27)
- NDUFS7 (NADH:ubiquinone oxidoreductase core subunit S7)
- SNRPD2 (small nuclear ribonucleoprotein D2 polypeptide)
- HSD17B10 (hydroxysteroid 17-beta dehydrogenase 10)
- ALKBH7 (alkB homolog 7, RNA demethylase)
- SCAND1 (SCAN domain containing 1)
- IMPDH2 (inosine monophosphate dehydrogenase 2)
- ATOX1 (antioxidant 1 copper chaperone)
- LMNA (lamin A/C)
- RHOG (ras homolog family member G)
- ZNRD2 (zinc ribbon domain containing 2)
- NAA38 (N-alpha-acetyltransferase 38, NatC auxiliary subunit)
- APEH (acylaminoacyl-peptide hydrolase)
- PRAF2 (PRA1 domain family member 2)
- POLR2E (RNA polymerase II, I and III subunit E)
- POLR2F (RNA polymerase II, I and III subunit F)
- MFAP2 (microfibril associated protein 2)
- SEC61A1 (SEC61 translocon subunit alpha 1)
- SSNA1 (SS nuclear autoantigen 1)
- EIF5AL1 (eukaryotic translation initiation factor 5A like 1)
- SYNGR1 (synaptogyrin 1)
- S100A6 (S100 calcium binding protein A6)
- MFGE8 (milk fat globule EGF and factor V/VIII domain containing)
- FLOT1 (flotillin 1)
- HSPB1 (heat shock protein family B (small) member 1)
- NDUFB7 (NADH:ubiquinone oxidoreductase subunit B7)
- VPS28 (VPS28 subunit of ESCRT-I)
- FADS2 (fatty acid desaturase 2)
- FTL (ferritin light chain)
- MPG (N-methylpurine DNA glycosylase)
- BSG (basigin (Ok blood group))
- CDC20 (cell division cycle 20)
- RPL41 (ribosomal protein L41)
- S100A9 (S100 calcium binding protein A9)
- TMEM160 (transmembrane protein 160)
- COX6B1 (cytochrome c oxidase subunit 6B1)
- FXYD6-FXYD2 (FXYD6-FXYD2 readthrough)
- UCK2 (uridine-cytidine kinase 2)
- CCNI (cyclin I)
- RPS14 (ribosomal protein S14)
- SNX8 (sorting nexin 8)
- SSR4 (signal sequence receptor subunit 4)
- DPM3 (dolichyl-phosphate mannosyltransferase subunit 3, regulatory)
- ARHGEF25 (Rho guanine nucleotide exchange factor 25)
- BOK (BCL2 family apoptosis regulator BOK)
- FAAP20 (FA core complex associated protein 20)
- PSMB3 (proteasome 20S subunit beta 3)
- C12orf57 (chromosome 12 open reading frame 57)
- CAVIN1 (caveolae associated protein 1)
- MVP (major vault protein)
- ARL2 (ARF like GTPase 2)
- TMBIM1 (transmembrane BAX inhibitor motif containing 1)
- RAB40C (RAB40C, member RAS oncogene family)
- PKIG (cAMP-dependent protein kinase inhibitor gamma)
- ASL (argininosuccinate lyase)
- SLC25A6 (solute carrier family 25 member 6)
- COX6A1 (cytochrome c oxidase subunit 6A1)
- NF2 (NF2, moesin-ezrin-radixin like (MERLIN) tumor suppressor)
- PSMB6 (proteasome 20S subunit beta 6)
- PRMT1 (protein arginine methyltransferase 1)
- GCNA (germ cell nuclear acidic peptidase)
- RAD9A (RAD9 checkpoint clamp component A)
- ISG15 (ISG15 ubiquitin like modifier)
- C19orf33 (chromosome 19 open reading frame 33)
- NR1H2 (nuclear receptor subfamily 1 group H member 2)
- CD81 (CD81 molecule)
- MMP14 (matrix metallopeptidase 14)
- MANBAL (mannosidase beta like)
- ZDHHC8 (zDHHC palmitoyltransferase 8)
- KEAP1 (kelch like ECH associated protein 1)
- P4HB (prolyl 4-hydroxylase subunit beta)
- PCSK7 (proprotein convertase subtilisin/kexin type 7)
- PFN1 (profilin 1)
- MAP1S (microtubule associated protein 1S)
- CALR (calreticulin)
- EFEMP2 (EGF-like fibulin extracellular matrix protein 2)
- LPCAT4 (lysophosphatidylcholine acyltransferase 4)
- YDJC (YdjC chitooligosaccharide deacetylase homolog)
- TAGLN (transgelin)
- TMEM205 (transmembrane protein 205)
- UQCC3 (ubiquinol-cytochrome c reductase complex assembly factor 3)
- EPHB3 (EPH receptor B3)
- ELOB (elongin B)
- KISS1 (KiSS-1 metastasis suppressor)
- GAPDH (glyceraldehyde-3-phosphate dehydrogenase)
- RPL15 (ribosomal protein L15)
- PLOD1 (procollagen-lysine,2-oxoglutarate 5-dioxygenase 1)
- POLR2J (RNA polymerase II subunit J)
- FKBP2 (FKBP prolyl isomerase 2)
- RUNX1 (RUNX family transcription factor 1)
- FBXW5 (F-box and WD repeat domain containing 5)
- MAP7D1 (MAP7 domain containing 1)
- RPP21 (ribonuclease P subunit p21)
- SNRPA (small nuclear ribonucleoprotein polypeptide A)
- PAQR4 (progestin and adipoQ receptor family member 4)
- NCSTN (nicastrin)
- MRPL13 (mitochondrial ribosomal protein L13)
- GSTP1 (glutathione S-transferase pi 1)
- BCAR1 (BCAR1 scaffold protein, Cas family member)
- WASF2 (WASP family member 2)
- CIB1 (calcium and integrin binding 1)

Decreased expression (200):
GPT2, RBM3, SRSF9, LRRC37B, ACTG1, CLPTM1L, WDR59, MED8, HNRNPAB, HPS4, BTN3A3, RGL2, HINT1, NUDT15, TARDBP, SRSF7, VDAC2, DHRS2, SRP14, PGM1, EEF1A1, RPL14, RNF123, UBAC1, SRSF4,
PSMA1, RPL36AL, LSM1, MAGEA4, RBM12, NCBP2AS2, SEPHS1, HNRNPD, SNX5, SPPL2A, BZW2, MPC1, GYG1, C1orf216, CNDP2, TMED3, AFG3L2, TPT1, RNASET2, EIF1, COG5, UBAP2, POTEF, SNRPC, SRXN1,
C14orf119, XAGE1A, NFKBIA, SLC9D1, CHCHD1, ARMCX3, SLC29A2, PGK1, GFM2, SAV1, RPL11, ARL3, YKT6, COA4, OLA1, BEX2, DDX5, CDK2AP1, PTTG1IP, MRPL37, CDS2, REPS1, KTN1, ILF2, CCT4,
COX7A2, CCND2, RTL8A, ARL16, HAX1, RAN, DDX54, ANXA5, EIF3B, PMEPA1, RPL3, ATXN2, JTB, NUDT3, PRELID1, MAGEA3, RTF2, SCCPDH, MED12, PCLAF, HNRNPA2B1, NRF1, MRPS23, DHX9, LAPTM4B,
RPS8, RHOBTB3, AGO1, KRT10, PPM1M, C12orf75, CPLANE1, ALDH9A1, PPP4R1, CNN2, CDIPT, ELAC2, NECAP2, RPL12, COMMD7, COTL1, LAMTOR5, MCM3, MAEA, ITGAE, RPS23, URI1, S100A10, WDR45B, RPL4,
DKC1, BPTF, MBD1, WSB2, MRPS6, TXNL4A, RNF7, ACO1, ARPC1B, UQCRH, NPM1, SF1, SMYD2, RPS4X, RPL34, CTNNAL1, HRCT1, MRPL10, ATP11A, RPL23, MBTPS1, SH3BGRL3, TOR3A, TLN1, SOX17,
AMZ2, NR1H3, GNG11, LTAP1, ECI2, MEPCE, ATP6V0C, TMEM106C, PDIA6, PRCC, TBC1D14, CDK4, PYURF, SLC67A2, PEX2, GOLT1A, PIK3C2A, NDN, PCBP1, BCL7B, JUND, NBEAL1, RPL9, C1orf122, ANXA11,
MTPN, PRAME, PLAGL2, RHBDF1, CDC42EP3, DNAJA2, BRD7, SPG21, TYMS, VPS52, RPL29, SND1, VPS41, SNAP23, HDDC3, CAV1, RPL37, DAZAP2, FAM107B, GNB1, UQCRHL, COX6C, ZNF747, BTBD10, YBX3
